FEM1B
Homo sapiens, CM4AI KOLF21J CRISPRi Gene Perturbation Atlas, Harmonizome

Up-regulated genes (266):
ASCL2, ALDH1A1, DBX2, SYCE3, DNAH2, AMHR2, PPP1R3G, LAPTM5, SCARA5, HNF1B, GGACT, IL4I1, CCNI2, KRCC1, FRS2, KLHL13, MEIS2, MEPE, WNK4, FUT3, RSPH9, PRPSAP1, SPDYE6, CYP2F1, PLEKHN1,
PARD6B, ACSS1, FBXO2, ACKR3, IL6, CALY, PCDH12, PTGS1, TAFAZZIN, DYDC1, DUSP29, MYL9, TEX19, TBX20, PROP1, CLEC12A, ERAS, ETNK1, ADAM18, SIPA1L2, RIOK1, NEK8, DKKL1, SLC46A3, DNAL4,
HCRT, OR4D9, KL, FBP1, GATA1, TPTE, DRC7, MYO16, NIPAL4, WNT9B, HRG, TF, MAP3K19, FAM120B, MMEL1, PDCD1, PARP14, CHCT1, PDCD1LG2, ZFYVE27, LMTK2, NELL1, BABAM1, MYL3, CHRNB3,
CLCF1, CTBS, SDSL, HTR1B, PSORS1C2, GINS4, LPIN1, KRTAP5-11, IL36R, KCNA6, UNC93A, SNX31, PLB1, SLC17A6, SLC35A3, GPT, GARIN1A, FUT5, EMP1, TCEAL4, GRIA2, ARGFX, IRX1, CES5A, IL22RA1,
INTS2, NLRP7, CASS4, MINAR2, FBXO40, ERVW-1, PLXNA2, SPATA31H1, NTRK1, LOXL1, OR6M1, ENTPD3, OTUD3, RACGAP1, ZNF124, REM2, SYT15, RHCE, SLC38A8, ZC2HC1B, PCDHB11, SELL, HSBP1L1, DDX43, DLK1,
BMAL1, WFDC11, UCP3, TMEM238L, ISL1, LBP, ADAM7, C10orf105, SMIM32, DNAJB1, ANKRD33, LOC124903233, ZC3H11D, POTEA, AIFM3, USH1G, LCN10, ZNF799, MTCL1, SPACA1, SPRR2F, SMIM38, ADAM8, DMRT1, RNF14,
IL17B, FAM167B, FLRT3, SPANXB1, P2RY6, TMTC2, HSPB7, IQCJ, MCHR1, CPLX4, NME6, TPH1, PRSS57, ANO7, SYNDIG1, CXCL2, PI15, RAB44, CCDC68, LRRIQ3, ANAPC11, FNDC1, MAP1A, CNR2, CSMD3,
APOA5, RTL1, SCIMP, STAP1, OVOL3, RBM39, TNFRSF6B, ZMYND8, GOLGA6L7, FANCM, CFAP126, DMAC2L, MRPS35, CES3, CYP27B1, ACOT1, GJA10, ZNF324, GOLGA6L4, AVP, SLC4A1, NLRP6, MIXL1, DPRX, LOC114841035,
PGBDF, TAS2R13, SLC49A4, CD38, MUC17, CYP2J2, GCSAM, VN1R1, PHOSPHO1, RSPH1, NPIPB6, CAPN11, ARHGAP30, DCST1, YIPF7, ADCY4, THRSP, CCN5, TMPRSS11E, SGCA, MDM2, ANGPTL8, NSF, GALNT9, MC1R,
KCND3, TLDC2, DMTN, TMPRSS13, NCR3, GRP, ASCL1, PTGFRN, HNRNPA1, SRPX2, LEP, CLEC6A, ABCG8, TBX22, TRIM73, NRROS, MAFA, MYOM3, MYOT, GGTA1, ADAMTSL5, ACHE, LHFPL7, PRDM7, ASPA,
ZNF503, E2F7, VSTM2B, TTC24, THAP5, TIGD1, MARCOL, UBE2C, SDR9C7, GPHB5, HBM, OR1L8, CYP2E1, PCDHA11, FZD1, NPIPB8
